Set: MGS414 Human extraocular muscle strabismic v normal GSE38780
Species: Homo sapiens
Database: Enrichr library SysMyo Muscle Gene Sets
Study: GSE38780
Set type: genes differentially expressed in disease samples or models against controls
Resource: http://sys-myo.rhcloud.com/

Down-regulated or lower (82):
- AC007967.3
- AC131097.4
- ACADS (acyl-CoA dehydrogenase short chain)
- ACADVL (acyl-CoA dehydrogenase very long chain)
- ADGRA1 (adhesion G protein-coupled receptor A1)
- ADGRF5 (adhesion G protein-coupled receptor F5)
- ARHGEF19 (Rho guanine nucleotide exchange factor 19)
- ARMC5 (armadillo repeat containing 5)
- ATP2C2-AS1 (ATP2C2 antisense RNA 1)
- BAAT (bile acid-CoA:amino acid N-acyltransferase)
- BBC3 (BCL2 binding component 3)
- CABP1 (calcium binding protein 1)
- CCBE1 (collagen and calcium binding EGF domains 1)
- CDH15 (cadherin 15)
- CDK18 (cyclin dependent kinase 18)
- CELF3 (CUGBP Elav-like family member 3)
- CEMP1 (cementum protein 1)
- CPNE7 (copine 7)
- CTD-2619J13.27
- CTD-3028N15.1
- CYP11B2 (cytochrome P450 family 11 subfamily B member 2)
- CYP2T1P (cytochrome P450 family 2 subfamily T member 1, pseudogene)
- CYP4B1 (cytochrome P450 family 4 subfamily B member 1)
- DUOXA2 (dual oxidase maturation factor 2)
- FNDC8 (fibronectin type III domain containing 8)
- FRMD3 (FERM domain containing 3)
- FXR2 (FMR1 autosomal homolog 2)
- GGT7 (gamma-glutamyltransferase 7)
- GMPR (guanosine monophosphate reductase)
- GPD1L (glycerol-3-phosphate dehydrogenase 1 like)
- GREP1 (glycine rich extracellular protein 1)
- HAPLN2 (hyaluronan and proteoglycan link protein 2)
- HIP1R (huntingtin interacting protein 1 related)
- HMGA1P4 (high mobility group AT-hook 1 pseudogene 4)
- IFITM10 (interferon induced transmembrane protein 10)
- IP6K3 (inositol hexakisphosphate kinase 3)
- KCNJ2 (potassium inwardly rectifying channel subfamily J member 2)
- KCNQ4 (potassium voltage-gated channel subfamily Q member 4)
- LPIN1 (lipin 1)
- MAL (mal, T cell differentiation protein (MAL blood group))
- MLIP (muscular LMNA interacting protein)
- MLXIPL (MLX interacting protein like)
- MUC3A (mucin 3A, cell surface associated)
- MYH1 (myosin heavy chain 1)
- MYOG (myogenin)
- NOXO1 (NADPH oxidase organizer 1)
- NPTX2 (neuronal pentraxin 2)
- OSBPL11 (oxysterol binding protein like 11)
- PBX2 (PBX homeobox 2)
- PCARE (photoreceptor cilium actin regulator)
- PCBP4 (poly(rC) binding protein 4)
- PITX3 (paired like homeodomain 3)
- PLA2G4F (phospholipase A2 group IVF)
- PLCE1 (phospholipase C epsilon 1)
- PLIN4 (perilipin 4)
- PRL (prolactin)
- PTOV1-AS2 (PTOV1 antisense RNA 2)
- RASL10A (RAS like family 10 member A)
- RP11-104F15.9
- RP11-114G11.5
- RP11-307C12.12
- RP11-395B7.4
- RP11-435O5.5
- RP11-93B14.6
- RP5-1171I10.5
- RPP25L (ribonuclease P/MRP subunit p25 like)
- SFRP5 (secreted frizzled related protein 5)
- SHD (Src homology 2 domain containing transforming protein D)
- SLC26A9 (solute carrier family 26 member 9)
- SLC38A1 (solute carrier family 38 member 1)
- SLC4A3 (solute carrier family 4 member 3)
- SNAPC2 (small nuclear RNA activating complex polypeptide 2)
- SNPH (syntaphilin)
- SPOCK1 (SPARC (osteonectin), cwcv and kazal like domains proteoglycan 1)
- STPG3-AS1 (STPG3 antisense RNA 1)
- SYT5 (synaptotagmin 5)
- TIMP4 (TIMP metallopeptidase inhibitor 4)
- TMT1B (thiol methyltransferase 1B)
- TNS2 (tensin 2)
- VRTN (vertebrae development associated)
- ZNF385A (zinc finger protein 385A)
- ZNF687 (zinc finger protein 687)
